# Erythromycin

Organism: Homo sapiens
Source: Enrichr library LINCS L1000 Chem Pert Consensus Sigs
Set type: genes differentially expressed after treatment with a drug or compound
Resource: https://maayanlab.cloud/sigcom-lincs/#/Download

Up-regulated or higher (245):
ACLY, ACSL5, ADAM19, ADAMTS1, ADO, AK4, ALAS2, ALOX5AP, ANO10, ANXA6, AP1S2, AP2M1, APOBEC3B, APOLD1, ARHGAP26, ATXN1, AXIN1, BAG3, BAMBI, BARD1, BHLHE41, BLM, BORA, BRCC3, BST2,
BTG2, BTN3A2, BTN3A3, CAPN3, CCDC47, CCL5, CCNB1, CCND2, CD200, CD320, CD40, CD86, CDC42EP4, CDC6, CDH1, CDH3, CHST2, CKAP4, CKB, CLEC5A, CNR1, COL18A1, COL9A3, COPS7A, CPOX,
CRYAB, CTSV, CXADR, CYBB, CYP4B1, DACH1, DDAH1, DENND1A, DHFR, DHRS11, DIRAS3, DKK3, DLG1, DLGAP5, DNMBP, DRC9, DYNC1I1, EFNB2, EGR3, EHD4, ENO2, EPHB2, ERBB4, FABP1, FABP7,
FAM171A1, FBXL12, FCGR2B, FCGR2C, FMO2, FOLR1, FOSL2, FZD5, GALNT12, GALNT3, GBP1, GGCT, GLUL, GPM6A, GPM6B, GRIA2, HAT1, HERC6, HLA-B, HLA-DOB, HLA-DQA1, HLA-DQB1, HSD11B2, ID1, ID4,
IDE, IFI44, IFI44L, IFI6, IFIH1, IFIT1, IFITM1, IL2RG, IL7R, ISG15, IVNS1ABP, JCHAIN, KCTD14, KIF5C, LAMP3, LEFTY1, LGALS3, LGR5, LIF, LIMCH1, LMNB1, LMO4, LRP4, LSM2, LTF,
LY75, LYST, LZTS3, MAMLD1, MAP2K6, MAPK13, MAPK14, MAPK1IP1L, MARCKS, MARCKSL1, MCM2, MEF2C, METRN, MFAP3L, MICAL2, MICB, MKI67, MLF1, MMP12, MS4A1, MSLN, MUC16, MX1, MX2, MYBL1,
NAV2, NCALD, NCAPG2, NEBL, NEDD9, NFE2L3, NMU, NR3C2, NREP, NUAK1, NUDT4, NUSAP1, OAS2, OAS3, ODC1, PADI2, PAICS, PARP2, PDGFC, PDZK1IP1, PEA15, PER3, PFKL, PKM, PLAGL2,
PLEKHB1, PODXL, POSTN, PRAME, PRC1, PRDX2, PRKRA, PSMB8, PSMB9, PTPRO, RAD23B, RARRES1, REG1A, RELB, RFC2, RGS4, RNASE6, RNF167, RNF43, RPA2, RRM1, RRP8, S100A2, SCG5, SEL1L3,
SERPINE2, SERPINI1, SET, SH3GLB2, SLC25A13, SLC37A4, SLC39A4, SLC4A1, SMC2, SMYD2, SOX17, SOX9, SPINT2, SPOCK2, SPP1, SRSF1, STC1, STK38L, STUB1, SUV39H1, SYBU, SYK, TACSTD2, TAPBP, TBX2,
TCIM, TMC5, TMOD1, TNFSF10, TNIK, TNNC1, TPI1, TRIB2, TSPAN8, TUBB, TYRO3, UBE2C, UBE2E3, UTP14A, VSNL1, WFDC2, YME1L1, YWHAH, ZFP36L1, ZNF395

Down-regulated or lower (247):
ABCC1 ABHD18 ABHD2 ACADVL ACAT1 ADA ADAMTS5 ADH1B AEBP1 AGTR1 AHNAK2 AKR1B10 AKR1C1 AKR1C2 ALDH1A1 ALOX15B ANGPT1 ANPEP ANXA1 ANXA4 APOD ARMCX1 ASS1 ATP2A3 ATP8B1
AXL AZGP1 BAALC BEX1 BEX3 BEX4 BHMT2 C1QA C1QB C1S CAMK2N1 CASP3 CD69 CDC20 CERS2 CGA CHST15 CILP CLEC2B CLEC3B CLGN CLU COL16A1 COL2A1 COMP
CPM CPT1A CPVL CRCT1 CRK CRP CRYBG1 CSTA CTSA CTSD CTSK CYP2E1 CYTL1 DCN DDX3Y DIP2A DNAJA3 DNAJB14 DPY19L4 DSE EAPP EIF1AY ELK3 ELOVL4 ENPP1
ETNK1 F5 FBLN2 FBN2 FBXW12 FKBP1B FN1 FOXD1 FOXF1 FRMD4B FRZB GAS1 GC GOLT1B GPER1 GPX2 GUCY1A1 HAUS2 HMGCS1 HMOX1 HOXB2 HOXC10 HOXC6 HSD17B2 HSD17B6
HSPA1A HTRA1 IFNAR2 IKZF1 IL1R1 IL1R2 INSR ITGA5 ITGB1BP1 JAM3 KDM5D KDSR KRT15 LACTB2 LAPTM4A LPAR1 LPIN1 LXN LYPD3 MAGEA12 MAGEA3 MAP7 MEOX2 MFAP5 MMP10
MMP2 MSMB MT1E MT1M MT1X MT2A MTUS1 MYLK NAT1 NDN NEFH NNMT NOTCH2NLA NPTX2 NR2C1 NRIP1 NRIP3 NTS NUDT11 NUDT9 OPHN1 ORMDL2 OSR2 PAFAH1B1 PCOLCE
PCSK5 PDGFRA PEG3 PELI1 PERP PFDN4 PHACTR2 PLA2G2A PLAC8 PLEKHM1 PRKAR2B PRR11 PTGIS PTS PXDN RABAC1 RBM6 RBP4 REV3L REXO2 RGS5 RNF115 RNF13 RPS4Y1 RRAGC
RTN2 RUFY2 RYBP S100A8 S100A9 S100P SC5D SCAF4 SEL1L SELENOP SERPINF1 SERPING1 SGPL1 SLC12A7 SLC35D1 SLC38A1 SLC38A2 SLC5A6 SLC75A1 SMAD3 SNX7 SORBS3 SPINK2 SPON2 SRC
SRPX STAB1 STK26 STRN3 SYT1 TARP TCTA TENT4A TFPI TGFB3 THBS2 THBS4 TIMM9 TIMP3 TLE4 TM4SF1 TM4SF4 TMEM123 TMEM126B TMEM176A TMEM176B TNFRSF1A TPM2 TWIST1 TXNRD1
UBE2B UBE3B UBE4A UCP2 VAMP1 VCAM1 VPS4B WASHC4 WASL WDTC1 WWP1 XYLT1 YWHAE ZMPSTE24 ZNF160 ZNF329 ZNF586 ZNF587 ZNF611 ZNF706 ZNF721 ZNF83
